Gene list: CPC014 PC3 24H-k3644-10.0
Species: Homo sapiens
Database: Enrichr library LINCS L1000 Chem Pert
Set type: genes differentially expressed after treatment with a drug or compound
Resource: https://clue.io/

Up-regulated or higher (17):
- ABCA5 (ATP binding cassette subfamily A member 5)
- ABCA6 (ATP binding cassette subfamily A member 6)
- ACOX3 (acyl-CoA oxidase 3, pristanoyl)
- ANKRA2 (ankyrin repeat family A member 2)
- APOC1 (apolipoprotein C1)
- APOE (apolipoprotein E)
- ATXN10 (ataxin 10)
- CCNA2 (cyclin A2)
- CEP97 (centrosomal protein 97)
- COPS8 (COP9 signalosome subunit 8)
- CRY2 (cryptochrome circadian regulator 2)
- CYLD (CYLD lysine 63 deubiquitinase)
- ESR1 (estrogen receptor 1)
- FAM174C (family with sequence similarity 174 member C)
- MELK (maternal embryonic leucine zipper kinase)
- PGGT1B (protein geranylgeranyltransferase type I subunit beta)
- PTPN21 (protein tyrosine phosphatase non-receptor type 21)

Down-regulated or lower (12):
- TARBP1 (tRNA guanosine 2 -O-methyltransferase TARBP1)
- WASHC3 (WASH complex subunit 3)
- ADGRE3 (adhesion G protein-coupled receptor E3)
- DAXX (death domain associated protein)
- EED (embryonic ectoderm development)
- BCAR3 (BCAR3 adaptor protein, NSP family member)
- FASTKD1 (FASTK mitochondrial RNA regulator 1)
- CHRNA4 (cholinergic receptor nicotinic alpha 4 subunit)
- JMJD6 (jumonji domain containing 6, arginine demethylase and lysine hydroxylase)
- EXOSC4 (exosome component 4)
- STAT5B (signal transducer and activator of transcription 5B)
- ASTN1 (astrotactin 1)
